LJP005 MCF10A 3H-torin-2-0.37
Homo sapiens, Enrichr library LINCS L1000 Chem Pert

Set type: genes differentially expressed after treatment with a drug or compound
Resource: https://clue.io/

Up-regulated or higher (66):
- CILP (cartilage intermediate layer protein)
- ABCA8 (ATP binding cassette subfamily A member 8)
- CBR3 (carbonyl reductase 3)
- LY6E (lymphocyte antigen 6 family member E)
- AKR1C1 (aldo-keto reductase family 1 member C1)
- LAMB1 (laminin subunit beta 1)
- PDCD4 (programmed cell death 4)
- IL18 (interleukin 18)
- SOX4 (SRY-box transcription factor 4)
- TMT1A (thiol methyltransferase 1A)
- AKR1C2 (aldo-keto reductase family 1 member C2)
- KLF9 (KLF transcription factor 9)
- COBLL1 (cordon-bleu WH2 repeat protein like 1)
- CCL5 (C-C motif chemokine ligand 5)
- GABARAPL1 (GABA type A receptor associated protein like 1)
- GULP1 (GULP PTB domain containing engulfment adaptor 1)
- KIF14 (kinesin family member 14)
- TFPI (tissue factor pathway inhibitor)
- ADH1B (alcohol dehydrogenase 1B (class I), beta polypeptide)
- IFIT1 (interferon induced protein with tetratricopeptide repeats 1)
- KLF6 (KLF transcription factor 6)
- TXNIP (thioredoxin interacting protein)
- MARF1 (meiosis regulator and mRNA stability factor 1)
- FOXO3 (forkhead box O3)
- SCPEP1 (serine carboxypeptidase 1)
- NEFL (neurofilament light chain)
- PTGIS (prostaglandin I2 synthase)
- MX2 (MX dynamin like GTPase 2)
- SYBU (syntabulin)
- CFD (complement factor D)
- RARRES1 (retinoic acid receptor responder 1)
- TYROBP (transmembrane immune signaling adaptor TYROBP)
- TGFBR3 (transforming growth factor beta receptor 3)
- APOD (apolipoprotein D)
- BTG1 (BTG anti-proliferation factor 1)
- CBLB (Cbl proto-oncogene B)
- OLFM1 (olfactomedin 1)
- CDKN1C (cyclin dependent kinase inhibitor 1C)
- STX1A (syntaxin 1A)
- TNC (tenascin C)
- GLUL (glutamate-ammonia ligase)
- RRAS2 (RAS related 2)
- MX1 (MX dynamin like GTPase 1)
- ZBTB16 (zinc finger and BTB domain containing 16)
- SYNE2 (spectrin repeat containing nuclear envelope protein 2)
- ENPP1 (ectonucleotide pyrophosphatase/phosphodiesterase 1)
- DEPP1 (DEPP autophagy regulator 1)
- HOXC6 (homeobox C6)
- GADD45B (growth arrest and DNA damage inducible beta)
- AHNAK (AHNAK nucleoprotein)
- C7 (complement C7)
- DMD (dystrophin)
- TSC22D3 (TSC22 domain family member 3)
- SERPINF1 (serpin family F member 1)
- FOXO1 (forkhead box O1)
- CRIP1 (cysteine rich protein 1)
- PTK2 (protein tyrosine kinase 2)
- MT1X (metallothionein 1X)
- IFI44L (interferon induced protein 44 like)
- SLC38A2 (solute carrier family 38 member 2)
- HBP1 (HMG-box transcription factor 1)
- CCN5 (cellular communication network factor 5)
- AKAP13 (A-kinase anchoring protein 13)
- CDKN1B (cyclin dependent kinase inhibitor 1B)
- MGP (matrix Gla protein)
- PIK3IP1 (phosphoinositide-3-kinase interacting protein 1)

Down-regulated or lower (45):
- ACLY (ATP citrate lyase)
- ACTN1 (actinin alpha 1)
- AGT (angiotensinogen)
- ANPEP (alanyl aminopeptidase, membrane)
- CCND1 (cyclin D1)
- CDC42 (cell division cycle 42)
- CEACAM6 (CEA cell adhesion molecule 6)
- CLGN (calmegin)
- COL1A1 (collagen type I alpha 1 chain)
- CPE (carboxypeptidase E)
- CXCL8 (C-X-C motif chemokine ligand 8)
- DNTTIP2 (deoxynucleotidyltransferase terminal interacting protein 2)
- FOSL1 (FOS like 1, AP-1 transcription factor subunit)
- GALNT7 (polypeptide N-acetylgalactosaminyltransferase 7)
- HBEGF (heparin binding EGF like growth factor)
- HLX (H2.0 like homeobox)
- HPGD (15-hydroxyprostaglandin dehydrogenase)
- IGFBP2 (insulin like growth factor binding protein 2)
- KLK11 (kallikrein related peptidase 11)
- KRT13 (keratin 13)
- KRT18 (keratin 18)
- KRT19 (keratin 19)
- KRT4 (keratin 4)
- LAPTM4B (lysosomal protein transmembrane 4 beta)
- LCN2 (lipocalin 2)
- LTF (lactotransferrin)
- NUP62 (nucleoporin 62)
- ODC1 (ornithine decarboxylase 1)
- PHLDA1 (pleckstrin homology like domain family A member 1)
- PNP (purine nucleoside phosphorylase)
- PPP1R3C (protein phosphatase 1 regulatory subunit 3C)
- PTPRE (protein tyrosine phosphatase receptor type E)
- QPCT (glutaminyl-peptide cyclotransferase)
- RPIA (ribose 5-phosphate isomerase A)
- RRAGD (Ras related GTP binding D)
- RRS1 (regulator of ribosome synthesis 1)
- SPRR3 (small proline rich protein 3)
- TACSTD2 (tumor associated calcium signal transducer 2)
- TARP (TCR gamma alternate reading frame protein)
- TFRC (transferrin receptor)
- TGFA (transforming growth factor alpha)
- TPM4 (tropomyosin 4)
- TRIB3 (tribbles pseudokinase 3)
- TTC3 (tetratricopeptide repeat domain 3)
- WT1 (WT1 transcription factor)
